Organism: Mus musculus
Source: Enrichr library TF-LOF Expression from GEO
Set type: genes differentially expressed after knockdown, knockout, mutation or overexpression of the named gene
Resource: http://www.ncbi.nlm.nih.gov/geo/

Up-regulated or higher (309):
1700034J05Rik 1700058G18RIK 1700109H08Rik 1700122O11Rik 2310022B05Rik 2310043L19Rik 2600014E21Rik 3110067C02Rik 4633401L03Rik 4930423O20Rik 4930453N24Rik 4930470B04Rik 4930523C07Rik 4930573O21Rik 4933440M02Rik 5930430L01Rik 6330522J23Rik 6430411K18Rik 6820408C15Rik 8030425K09Rik 8030474K03Rik 9030420N05Rik 9030612E09Rik 9130019P16Rik 9230112D13Rik
AA589431 Abhd16a Abhd2 Acsbg3 Adam12 Adgrf4 Adgrl2 Agbl3 Ahnak AI429635 AI467606 AI849045 AI849127 AI851612 AK008862 AK014365 AK018386 Akap12 Als2 Ankrd17 Ankrd44 Ap5z1 Arhgap45 Asph Atmin
Atoh7 Atp9a Atxn7l1 AU022221 AV024133 AW215795 AW548864 AW555234 AW557842 Axin2 BB043576 BB155385 BB161663 BB174589 BB189136 BB201890 BB211718 BB252776 BB265197 BB284000 BB321110 BB335473 BB372199 BB386991 BB454472
BB483267 BB531595 BB549552 BB727153 Bbs4 BC002189 BE687029 BE824623 BE852159 BE946046 BE955043 BE955408 BE956751 Becn1 BF162286 BG068586 BG071618 BG073077 BG076114 BI499987 Blzf1 BM244074 BM878504 BM943148 Brat1
C430045I18Rik C430049A07Rik C80871 C80918 Ca14 Cbl Ccl9 Cd80 Cdc42bpa Cdh4 Cep170b Cimap1a Clcf1 Cobl Col19a1 Col1a2 Col6a2 Cpa3 Cplane1 Cpm Crem Crk Ctsj Cwc25 Cybrd1
Cyp11b1 Cyth3 D4Ertd117e Dclk1 Ddn Dennd2b Dgkd Dnaaf1 Dnah12 Dnpep Dock4 E030042O20Rik Ebi3 Efcab3 Ehd3 Elavl3 Entrep1 Epn2 Eps8l2 Eri2 Ern1 Exph5 Fabp2 Fbln5 Fbxw19
Fgf22 Galnt17 Ggct Gja10 Glipr1l1 Gm1140 Gm14169 GM19576 GM20323 GM2717 Gm38457 Gm4354 Gm9946 Gpr153 Gstm1 Gsto1 Gtf2i Hacl1 Hdc Helz Hipk3 Hmbox1 Hrct1 Hs1bp3 Huwe1
Igf2bp1 Il1rapl2 Inhbc Klf9 Klhl33 Klk1 Krt36 Lancl1 Lep Lmx1b LOC100503215 LOC100504289 Lpar3 Lrig2 Lsm1 Maf1 Map4k1 Matn1 Mcc Mier2 Mir1199 Mmp11 Morrbid Myh9 Myo1e
N28178 Nags Nav1 Nfatc4 Nppa Nr1h2 Nr2f1os Nsun7 Nup133 Nup98 Nxf2 Or10ad1c Pacsin3 Pak5 Paxbp1 Pcsk7 Pcsk9 Pdk1 Pfkfb2 Pfkp Pif1 Pik3ip1 Plekhn1 Plet1 Ppp1r12b
Ppp1r18 Ppp1r9a Ppp2r3c Prdm16 Mbp Prickle3 Prkab1 Prkab2 Prpf4b Prune2 Psd3 Psg21 Pttg1 Pvt1 Pwwp2b Rab29 Rab40c Rbms3 Rell1 Rflnb Rfxap Rgs20 Robo4 Rpain Rpl9
Sae1 Sash3 Satb2 Selenop Sfrp5 Sftpc Slc16a11 Slc68a1 Slc9b1 Smpx Socs2 Socs4 Spi1 Spns3 Spo11 Spp2 Sptbn1 St6galnac1 Stard5 Stard8 Sun2 Syk Tcam1 Tcerg1l Tcf7l2
Tcirg1 Tle4 Tln1 Tmc7 Tmem108 Tmem267 Tmod2 Tmod4 Tmt1b Tnfrsf19 Tnnt2 Topbp1 Tor1aip1 Tpcn1 Traf6 Trpc5 Tubb4b Ubap2l Ube2v2 Ubxn11 Unc13a Usp45 Vstm4 Vta1 Wasf2
Wfdc15a Wnt9b Zc3h12a Zdhhc6 Zfp219 Zfp286it Zfp809 Zfp957 Znrf1

Down-regulated or lower (152):
Rsl1d1, Sh3rf1, Dnajc21, Trim59, Septin6, Rnf14, Rnf227, Enox2, Vps35l, Rad17, Slc2a4rg-ps, Ndufaf4, Fundc2, Sfmbt1, Chrna3, Nrip1, Abcc10, Dnaja2, Dzip3, Fcsk, Kat2b, Lcp2, BM202423, Hacl2, Rab9b,
Polr3g, Ywhaq, Mphosph8, Wdr73, Rap1a, Pcdhb11, Pkp2, Serbp1, Pcdhb20, Ppp1r3b, Nfs1, Sirt5, 6820445E23Rik, Pds5b, Smg5, Cars2, Gm14295, Gnat2, Tspyl3, Abce1, Cnnm2, Gfm2, Prkar2b, Dcaf17, Mterf3,
Bkgd, Rsrc1, Aasdhppt, Vash1, Ncapg, Wdr89, AU041133, Sec62, Ptrh1, Zfp937, Dhdds, Slc16a7, Hnrnpa3, Nat1, Deup1, Slc35b2, 4930432N10Rik, BB212172, Ddx18, Zfp709, Otud6b, Rnd3, Cdc6, BQ175330, Gm2710,
Zc2hc1a, Leprotl1, Scrn3, Ppp2r2a, Epm2aip1, Cep83os, Zfp438, Ca3, Cplx4, Ermard, Gm4285, Pes1, D1Ertd228e, Marveld1, Elavl2, Zranb2, Nadk2, Gpd1, Nicn1, Pde3a, Rnf41, Hmgb1, Taf11, Ssu72, Kcnip4,
Tvp23b, Pitpnc1, Ints2, Nrde2, Trmt10a, Ttc19, Vps37a, Inip, Gm10658, Rnf25, Dph6, Tm4sf20, Anp32a, Rgs13, Usp9x, Inpp5f, Lrrn3, 3110005L24Rik, Kif1a, Arxes1, Adamts5, Mapk8, Prps2, Eif2s3x, Rnf13,
Thyn1, Mak, Slc45a4, Nudcd2, Ublcp1, Gabrg2, Sfpq, Klhl13, Ttc8, Zfp62, Cacfd1, Spryd7, 9630025H16Rik, Pkia, Abraxas1, Nek4, Lypd6, Trim36, Napb, Srsf3, Bet1, Ccng1, 1600014C10Rik, Gtf2e1, Actl6a,
Vps35, Asb7

Set: neurod1 17630985 pineal gland lof mouse gpl1261 gds3000
Study: GDS3000
